Organism: Homo sapiens
Source: Harmonizome dataset CMAP Signatures of Differentially Expressed Genes for Small Molecules
Set type: small molecule perturbation
Association: gene-small molecule associations by differential expression of gene following small molecule perturbation
Measurement: gene expression by microarray

Increased expression (97):
AK1, AKR1B1, ALDH3B1, ASIC1, ATAD2B, ATP8A1, BBS7, BMP2K, BTD, CA11, CASP1, CDKN1C, CEP162, CEP250, COL6A1, CTDP1, DAPK3, DMTN, E2F4, EGFR, FANCF, FGFR2, FOXG1, GALNT14, GCFC2,
GRSF1, IL17RA, IL1R2, ING1, INTS6, ITK, KCNJ2, LRRC41, MARS1, MBD3, MED16, MID2, MPHOSPH9, MTHFR, MTSS1, MTUS1, NF1, NME5, NPEPL1, NRP1, NSD3, OPA3, PCM1, PDK2, PER3,
PKD1L1-AS1, POLL, PPP4R3B, PTPN18, PTPRCAP, PTPRF, RAC3, RARG, RBBP9, RNF41, RNFT1, RRBP1, RRP1B, RUFY3, RUNX1, SAP30, SAXO6, SCAMP5, SCN1B, SERTAD3, SH3GL2, SKIC2, SLC1A3, SLC1A4, SLC25A44,
SLC38A7, SLC7A8, SLITRK5, SMARCD1, SMARCD3, SMIM8, SSBP2, STK16, SUV39H1, TESK2, TMEM70, TOR1AIP1, TRMO, TRMT2A, TUBA4B, UNC45A, UPF3A, WIPF1, ZFPL1, ZNF165, ZNF667, ZNF675

Decreased expression (99):
- AAAS (aladin WD repeat nucleoporin)
- ABHD8 (abhydrolase domain containing 8)
- ABI3BP (ABI family member 3 binding protein)
- ACTG2 (actin gamma 2, smooth muscle)
- ADAT1 (adenosine deaminase tRNA specific 1)
- ANKFY1 (ankyrin repeat and FYVE domain containing 1)
- APLP1 (amyloid beta precursor like protein 1)
- ARHGAP45 (Rho GTPase activating protein 45)
- ASB7 (ankyrin repeat and SOCS box containing 7)
- ATG16L1 (autophagy related 16 like 1)
- AXIN1 (axin 1)
- BEX4 (brain expressed X-linked 4)
- BNC2 (basonuclin zinc finger protein 2)
- BRD1 (bromodomain containing 1)
- C11orf68 (chromosome 11 open reading frame 68)
- C1orf115 (chromosome 1 open reading frame 115)
- C8ORF60
- CARD8 (caspase recruitment domain family member 8)
- CCNA1 (cyclin A1)
- CHCHD7 (coiled-coil-helix-coiled-coil-helix domain containing 7)
- CHST10 (carbohydrate sulfotransferase 10)
- CLSPN (claspin)
- CSRNP3 (cysteine and serine rich nuclear protein 3)
- DIP2A (DIP2 acetate--CoA ligase A)
- DNMBP (dynamin binding protein)
- EML4 (EMAP like 4)
- EN1 (engrailed homeobox 1)
- ERF (ETS2 repressor factor)
- ERN2 (endoplasmic reticulum to nucleus signaling 2)
- FBXL2 (F-box and leucine rich repeat protein 2)
- FBXO46 (F-box protein 46)
- FIP1L1 (factor interacting with PAPOLA and CPSF1)
- FKBPL (FKBP prolyl isomerase like)
- GMIP (GEM interacting protein)
- H2BC10 (H2B clustered histone 10)
- IFT56 (intraflagellar transport 56)
- IL4R (interleukin 4 receptor)
- IL7R (interleukin 7 receptor)
- INF2 (inverted formin 2)
- JUNB (JunB proto-oncogene, AP-1 transcription factor subunit)
- KIAA0513 (KIAA0513)
- KIAA0753 (KIAA0753)
- KIF15 (kinesin family member 15)
- KLHL26 (kelch like family member 26)
- LRIG2 (leucine rich repeats and immunoglobulin like domains 2)
- MAMLD1 (mastermind like domain containing 1)
- MAP4K2 (mitogen-activated protein kinase kinase kinase kinase 2)
- MAST3 (microtubule associated serine/threonine kinase 3)
- MEIS3P1 (Meis homeobox 3 pseudogene 1)
- METTL25B (methyltransferase like 25B)
- MIR22HG (MIR22 host gene)
- MITF (melanocyte inducing transcription factor)
- MOSPD3 (motile sperm domain containing 3)
- MTG1 (mitochondrial ribosome associated GTPase 1)
- MTRF1 (mitochondrial translation release factor 1)
- NDE1 (nudE neurodevelopment protein 1)
- NMNAT2 (nicotinamide nucleotide adenylyltransferase 2)
- NPR3 (natriuretic peptide receptor 3)
- OAS3 (2'-5'-oligoadenylate synthetase 3)
- OLFML2A (olfactomedin like 2A)
- OSMR (oncostatin M receptor)
- PARD6A (par-6 family cell polarity regulator alpha)
- PDZD2 (PDZ domain containing 2)
- PMEPA1 (prostate transmembrane protein, androgen induced 1)
- PRICKLE3 (prickle planar cell polarity protein 3)
- PTDSS2 (phosphatidylserine synthase 2)
- PTK7 (protein tyrosine kinase 7 (inactive))
- PTPN6 (protein tyrosine phosphatase non-receptor type 6)
- PUS7L (pseudouridine synthase 7 like)
- RANBP17 (RAN binding protein 17)
- RFNG (RFNG O-fucosylpeptide 3-beta-N-acetylglucosaminyltransferase)
- RFX7 (regulatory factor X7)
- RNF25 (ring finger protein 25)
- RPL23AP32 (ribosomal protein L23a pseudogene 32)
- SLC12A6 (solute carrier family 12 member 6)
- SLC12A8 (solute carrier family 12 member 8)
- SLC29A3 (solute carrier family 29 member 3)
- SLC2A10 (solute carrier family 2 member 10)
- SLC31A2 (solute carrier family 31 member 2)
- SLC35A1 (solute carrier family 35 member A1)
- SLC4A1AP (solute carrier family 4 member 1 adaptor protein)
- SNTA1 (syntrophin alpha 1)
- SOBP (sine oculis binding protein homolog)
- SPEG (striated muscle enriched protein kinase)
- ST6GALNAC2 (ST6 N-acetylgalactosaminide alpha-2,6-sialyltransferase 2)
- STEEP1 (STING1 ER exit protein 1)
- STX17 (syntaxin 17)
- SYTL2 (synaptotagmin like 2)
- TICAM1 (TIR domain containing adaptor molecule 1)
- TIGD6 (tigger transposable element derived 6)
- TMEM121 (transmembrane protein 121)
- TMEM132A (transmembrane protein 132A)
- TRAPPC14 (trafficking protein particle complex subunit 14)
- TRPM2 (transient receptor potential cation channel subfamily M member 2)
- TSPAN12 (tetraspanin 12)
- TTC4 (tetratricopeptide repeat domain 4)
- XPNPEP3 (X-prolyl aminopeptidase 3)
- ZDHHC11 (zDHHC palmitoyltransferase 11)
- ZNF230 (zinc finger protein 230)

Set: ursodeoxycholic acid-7243
